NVP-BHG712_NCI-H2030
Homo sapiens, Harmonizome dataset Tahoe Therapeutics Tahoe 100M Perturbation Atlas

NVP-BHG712 perturbation in NCI-H2030 cell line (Tahoe Therapeutics)

Set type: drug perturbation
Association: gene-drug perturbation associations by differential expression of gene following drug perturbation
Measurement: gene expression by RNA-seq

Increased expression (100):
MT2A, IGFBP3, EEF2, SMOC1, FTH1, RPL37A, MCL1, HSP90AB1, NDRG1, RPS12, RPS17, RPS3, POTEF, FLNB, LOC112694756, TIMP1, HLA-A, B2M, HLA-B, CALM1, RPL3, TPM3, APLP2, HLA-C, RPL31,
RPL36, KTN1, PLEC, PPP1R15A, TMSB10, ANGPTL4, SRRM2, RPL37, HIVEP2, HNRNPA1, TPI1, IGF2, MYH9, AP2M1, RPS19, P4HB, RPS8, LOC102724023, FLNA, HYOU1, BRD2, RPS13, EPAS1, RPS27, DDIT4,
FOS, PRRC2A, ZSWIM6, ACTN1, MAP7, PFN1, RPL19, ACTG1, JUP, EIF4H, MSN, LGALS3BP, MT1F, AKAP12, IDS, CTSL, LAMA5, HSPA8, MAP4K4, TLN1, LAMC2, RCC1, PCBP2, MT1X, VEGFA,
PYGL, LGALS1, TMBIM6, SH3KBP1, RPS4X, FOSB, PPFIBP1, WAC, COX4I1, BPNT2, SF3B1, NFKBIA, DOCK5, LAMC1, LDHA, SFPQ, CCL5, PTPRJ, HEBP2, HMOX1, PHC3, MIDEAS, SH3BGRL3, GABARAPL1, YTHDC1

Decreased expression (100):
GAPDH, GRAMD1B, TXNRD1, PDE4D, TFPI2, ROBO2, TM4SF1, BICC1, RAD21, HSPA5, SEMA3C, RBM39, HSP90B1, ASPH, TOP2A, MKLN1, SEMA3A, RERE, ZFAND3, HSP90AA1, SIPA1L1, CYP1B1, PM20D1, PTMA, NAMPT,
CALM2, THSD4, NPM1, HDAC9, WWOX, PABPC1, ECT2, CXCL8, NEGR1, RTN4, TPT1, FUS, ZNF292, AP2B1, DENND4A, BIRC3, VPS13B, ADGRG6, MORF4L1, DST, HNRNPA2B1, USP34, OSMR, PDLIM5, FNDC3B,
CSGALNACT1, CYRIB, YBX3, ITGB1, RPL4, SRGAP1, YWHAE, SLC7A11, MIS18BP1, HNRNPU, ANKRD28, WDR43, TFPI, QKI, ERBIN, BABAM2, MTHFD1L, EIF3H, ANLN, EFNA5, RPS24, IER3, PITPNC1, FGB, TTC28,
PTK2, RFWD3, NRG1, TPX2, LANCL1, HIF1A, MYL12B, NNMT, SRGN, GNB1, ITFG1, IGF1R, PPP2R2A, AHR, CENPF, ASH1L, KDM3A, PSMD14, PPP2R5E, MARCHF6, AK1, ASAP1, PRKDC, LAMB1, FBXO11
